# CDK4 knockdown 96h HCC515

Organism: Homo sapiens
Source: Enrichr library L1000 Kinase and GPCR Perturbations
Set type: genes differentially expressed after knockdown, knockout, mutation or overexpression of the named gene
Resource: https://clue.io/

Up-regulated or higher (300):
FOXD2, CYP2U1, FETUB, SLC19A4P, BET1L, PRICKLE3, ZBTB7C, AOC4P, GPR88, PDX1, FCAR, TBX1, ETV6, LMTK2, HDLBP, FN3K, ATP2A3, OR3A2, NEUROG3, PSCA, DDX42, NBR2, DLX6, MCM3AP-AS1, ZBTB25,
ADRB1, UCN, HTR7P1, ZNF665, IRF4, PPIL6, OR2F1, APAF1, SIRT5, ZNF174, TNFSF11, MYBPC3, TEC, CRACDL, STK38, PTPN1, C22orf31, CATSPERG, MYH9, JAK3, TOX4, MYH13, MYCNOS, ST3GAL5, MLLT1,
H4C7, ARHGAP28, OXCT1, CHRNA6, XPC, BFSP1, CBLIF, ASPHD1, GABRA4, ZFYVE26, AFDN, SCRG1, STX6, WDR25, CHORDC1, C13ORF41, L3MBTL1, PDIA2, ZNF771, GHRHR, TAS2R3, LOC100287483, OCM2, PIK3R3, UBTD1,
S1PR1, CATSPERB, KRT8P12, RSPH6A, CALR, WIZ, LPAL2, SOS2, MED14, IGF1R, NR2E3, SSX7, HNF1A, WNT1, ZNF277, NPY4R, COX7C, HOXD9, IKBKE, MPL, SSTR5, FSCN2, HTR7, HTR4, KIF1C,
HABP4, IL12RB1, SNX16, MAPK8IP3, ZPR1P1, AAMDC, PPP1R2C, HOXB8, PRDM11, PLEKHA2, MYO7B, EXOG, ABL2, PCDHGA8, CNOT4, OSBPL7, MAP4, ARMC9, APEX2, ARHGEF12, BRAP, TNN, DTX2, KLF17P1, HIF1A,
IDS, BMP3, GABRB2, IGH, PACC1, TRAPPC13, EXTL3, PRDM9, PLP1, KCNA10, SOX14, CCT8L2, ZNF200, CCDC87, SPIN2A, CD93, HSF2BP, GIPR, HIC1, SLC27A3, MED18, LOC100129648, NEU2, HTR2C, WDR44,
CACNG5, ADRA1D, CEP63, TCP11L1, FGF4, INSL6, LLPH, BRWD1, PPME1, GRM3, G3BP1, SEMA3D, HLCS, MTHFR, FGF6, LZTS1, HRH2, DRD2, TIMP3, SCN8A, BRAF, TCP10L, CPLANE1, SPAG11A, PDPK1,
BAZ2A, MVB12B, DSCR4, DNAI7, BICDL1, GPR68, RPS6KA6, TFDP3, TSSK2, ANGPT4, MAPK8IP1, OR3A1, ENTREP2, ERAP1, SLC26A1, MAML3, GLP1R, MIP, HDAC11, AKAP5, RELB, ART1, KCNH1, EYA3, IGF2-AS,
CYP46A1, ABO, ATXN7L1, DHDDS, PLCL1, LOC100294145, FOXB1, PLEKHA6, ALX4, HES2, PATJ, TRBV10-2, NDOR1, GPER1, ZNF268, GH2, ST3GAL2, KIN, GRM8, PILRB, TRGV5, SSX5, PLEKHH3, SEC24D, MAP2K7,
FAM86C1P, FGF8, PHAF1, ATXN3, ARNT, FKBP14, NF2, OR2H2, CYP2A7P1, NOVA2, GRIN2D, MTRF1, C5AR2, CHRNA4, ZNF839, SC5D, PIN1P1, CCDC186, SUPT7L, CDKN2A-AS1, WDR41, GUCY2D, RGR, ZXDB, FBXO24,
LRRC3, FRMD4B, MYO15A, MIR622, SERGEF, CEBPD, TCAF1, MAST2, CRYGA, ZNF280D, SH2B2, RAPGEF3, MYF5, MARK4, NAA60, ZNRF4, NKX2-5, MRTFA, CSNK1G1, ZMYM3, INSIG1, SARDH, PIWIL2, ADGRE1, MELTF,
MYRF, EIF4A1, BTBD7, TRIM23, SPIDR, EEF1AKMT2, KCNJ9, PPP1R37, ZNF442, HUS1, TRANK1, HCG4, LSM7, OPRM1, ITSN2, RGS14, TEX28, YY2, BBS9, GBX2, ATP2B3, IFNB1, KCNQ4, TLL2, ALG13

Down-regulated or lower (300):
GPATCH4, ADCYAP1R1, CENPB, CHST8, ARHGAP1, GTF2A2, TOMM40, CHRD, SLC38A12, TRADD, WDR74, TMEM212, H2BC17, SLC19A1, NUP54, BNIP1, HSPB6, GEMIN4, ARID4B, USP49, CHUK, KIF18B, PRPF31, KCNS1, KRT84,
TMEM151B, DCTN2, HAUS5, EPHB6, KCNA4, TIMELESS, CSF2, OR7C2, KIF5A, NCR3, DNAJB12, MARS1, CACNA1I, BTNL2, SLC37A4, PRX, CFAP74, HCRT, CAND1, LOC100507619, NPY5R, TNR, PPP5C, DRC3, RORB,
MRPS34, H4C2, RND3, CHRM2, NEUROD6, MS4A1, CENPM, KCTD2, OR12D3, VAC14, NEUROD2, GNAT1, ZNF639, TROAP, SEC31B, TBKBP1, EIF1, ZP2, ABCG4, NDUFA2, GSTA3, ICMT, MID1IP1, FAM204A, KRT38,
DERA, MOCS3, IQCK, TNFSF18, FOXM1, GABRG3, LY6G5C, ZNF446, BARX2, HS3ST3B1, MCMBP, IER3, AP5S1, FANCA, SLC5A7, PHF24, POLR3F, ABCC8, NDUFA9, NUP88, CBX8, ERI3, PAK6, PRKCD, ZBED4,
MTOR, ADRB2, OR1F2P, ZIC4, FASTKD2, SUZ12, SLC20A2, GPATCH1, CCDC33, LIM2, KIF15, CDC6, CDK4, CNTRL, SLC4A2, CABP5, GABRA1, PSMD7, MPC2, TM9SF4, DOK2, HMGB1, LINC03124, H2BC3, ARL5A,
BUB1, CDKN2D, NCLN, RPS6, PFN1, MED31, MAGOH2P, HACD3, HIF3A, FOXE3, LOC100506469, SLC39A9, RPL13A, GRAMD1B, DUS1L, TEX261, OR2S2, LMO1, OR12D2, USP24, GJA8, NOC2L, RPAIN, CEBPB, NPTX2,
ROBO4, KIR2DL2, SPDEF, ASIC1, MOS, PTPRJ, C1GALT1, SLC18A3, RDH8, PRKCG, MTNAP1, LOC284244, PDC, KIR2DS5, FOXD1, APOL5, UTP25, GPR50, CCNF, RBL1, SMPD2, H1-3, LDHC, MCHR1, OR5I1,
FARSA, TSR1, ZNF787, KRT32, TSFM, DGCR8, URB2, SNIP1, CDKL5, PLEKHA5, LTA, DDX19A, WDR55, CLEC1A, NEK2, ATF7, TTTY15, LCAT, CEP55, MTHFSD, ABT1, ZBTB39, CDH22, LAG3, MLN,
OR2J3, MACF1, VPS4A, DDX47, IKZF2, PYGO1, LARP1, MCRS1, POP1, CCS, GMNN, NOS1, KIR3DL1, CRABP1, PCBP3, SLC68A1, KIF20B, CDC25B, TBX10, LINC00339, ALG12, METTL1, RPS3A, DYRK1A, UBE2M,
SIRPB1, BIRC5, SPTLC2, PAXBP1, RNF2, NEIL3, TMEM183A, PCIF1, OR1A1, CD40LG, SPTLC1, IPO9, STAT5A, GSTCD, CNOT9, DNAH2, MKS1, NRF1, KYAT1, SMG6, DAB1, ADAM20, ITGAE, POLR2D, HAUS6,
CLCN4, KRT37, ERI2, PRRG4, FAM149B1, ADAMTSL4, TOP3A, ANKRD40, PCDHB1, DRICH1, H2BC13, SSTR1, HCG4B, GPATCH3, DDX28, COPS7A, OS9, RCE1, FOXRED2, RHEB, RPS28, LOC100131510, NOP56, KAT8, KIR2DS2,
KIR3DL3, CCZ1, ZCCHC14, PRRG3, S100A4, U2AF2, CDT1, JPH3, SLC35G2, MTPAP, TMEM208, RFX3, RPS14, DNA2, OCLM, SRF, NPHP4, ATP6V0A2, SHPK, MRM3, DND1, DET1, LHX5, NPY6RP, COL19A1
